Organism: Homo sapiens
Source: Harmonizome dataset Tahoe Therapeutics Tahoe 100M Perturbation Atlas
Set type: drug perturbation
Association: gene-drug perturbation associations by differential expression of gene following drug perturbation
Measurement: gene expression by RNA-seq

Increased expression (100):
LMO7 PDE4D MT2A TPT1 ASPH KLF5 KCNK1 CD55 JAG1 HSPH1 CEMIP RPS6 BARX2 MT1X LRRC8C HSP90AA1 ARHGAP21 DOK5 B2M FNDC3B RPL34 IFITM1 HIVEP2 RPL35A CSMD2
PMEPA1 DST RPL37 MT1E FN1 RPL11 GRAMD1B FTL RPS3 RPL12 EXT1 RPL17-C18orf32 RPS8 RPL9 TGM2 MACF1 INTS6 NPAS2 HMGA2 TMSB4X HERC4 SEMA3C ZSWIM6 POTEF AOPEP
HIVEP3 GBE1 MBNL2 CDKN2A FAM107B SLCO4A1 HSPA8 ALCAM RPL26 RPLP2 RPL37A ARRDC3 RPS14 RERE RAD51B RPS19 FTH1 PALLD FRMD6 IVNS1ABP RPS12 BNIP3L ETS2 DOCK5 HUWE1
TSC22D1 RPS24 RPL30 RPS27 BHLHE40 IFITM3 IFI27 RPS4X RPS25 RPL23 NR4A2 RPS17 RPLP0 MT1G ATP1B1 PELI2 ADAMTS1 TXNIP ESYT2 ELL2 ITGB8 SLC38A2 ATXN1 VEGFA CALCRL

Decreased expression (100):
TIMP3, FLNB, AHNAK, EMP1, ANXA2, IL1RAPL1, NDRG1, ZC3HAV1, NAMPT, LAMC2, SULF1, MTSS1, ERC2, EZR, PALM2AKAP2, ACTN4, BCL2L1, RBM39, ZNFX1, ARFGEF2, B4GALT5, GAPDH, CALU, KRT17, CAV1,
RIGI, LMNA, RALY, LDLR, CLIC4, TPM4, FOSL1, PHLDB2, HSPA5, DPYD, ABI3BP, ITGA3, DDX60L, YWHAZ, PTMA, H1-0, EGR1, APLP2, MECOM, CLU, GNAI3, ZMYND8, LRRFIP1, ANLN, UBE2H,
HLA-E, GNAS, ZEB1, MYH9, SAMD9, CTNND1, UBC, ITGA6, NF1, ANKRD33B, HSP90B1, ANXA1, FOXO1, COPB1, HM13, ARCN1, SQLE, EPB41L1, GOLGA4, NAV2, FNDC3A, IFIT3, ERAP2, CD99, COL17A1,
ZC3H11A, MINDY2, NEK7, MKI67, CAPN2, FSCN1, ARL6IP1, SERPINE1, KDM3A, TMEM135, DSG2, RCOR1, ATP2B4, RHEB, CAVIN1, NFATC2, CTNNA1, MEIS2, SERINC3, MEF2A, SLC25A37, NPEPPS, ASAP1, TXNRD1, KRT14

Set: Fusidic acid_Hs 766T
Fusidic acid perturbation in Hs 766T cell line (Tahoe Therapeutics)
